Organism: Homo sapiens
Source: Enrichr library LINCS L1000 Chem Pert Consensus Sigs
Set type: genes differentially expressed after treatment with a drug or compound
Resource: https://maayanlab.cloud/sigcom-lincs/#/Download

Up-regulated or higher (249):
ARHGAP29 MAP3K6 MAGEA6 AZU1 MYRF MFAP5 CDKN2A DPYD RHOB CASC3 ANXA10 PNMA2 TM4SF4 SPINT2 PFKM CRYBG1 CD93 TLK2 NRP1 MSL1 BBOX1 NOX4 TESC LRP5 NEK7
MAGEA3 TNFRSF1A PKD2 CTSC ARSJ CANT1 QKI FOXG1 JUP FGG COL15A1 FBP1 S100A6 NDUFA3 CDH6 CST3 RPS4Y1 CTSZ RAB2A STUB1 LRRN3 IL32 IKZF1 TGFBI AP2S1
EDEM3 AOC1 MID1IP1 HBB PPP3CA SPP1 BCHE TDO2 TLE4 MUC1 AGRN PRTN3 UGCG UBR4 MAP3K7CL MS4A6A NUP85 ARID1A CCN2 SLC18A2 UQCC1 SGK1 NRGN MAP1S RBM47
TNNT1 CCDC198 HMGCS1 PNKP SPRED2 ALDH1A2 TLR4 NEFM MECOM ALDH2 EFNB2 GNG11 MEIS2 SLC2A4RG KCNJ8 GNAS RNF19B ANP32A IFITM2 ACSL1 FPGS IARS2 NCK2 RGS4 ADAMTS5
RBM23 RRS1 GBE1 PLXNA1 SLC3A1 LDB2 SLC47A1 ANPEP SMURF2 BCL2L1 AGTR1 EMP1 SRPX TBL1X IGFBP2 AK1 SURF1 PLCB1 YKT6 ACSL4 PGGHG DGKD LAMA4 RUVBL2 RIN2
PCK1 PLK1 TBC1D9 CKB PCP4 IFRD2 MAGEA12 LGALS4 CAMTA1 TRHDE FZD2 COL6A3 TFPI PGD BCL3 PON1 ARAP3 GNAQ SULT1A1 NDFIP1 EMX2 TFEC P4HTM NREP HOXA10
ELANE DEFB1 ENPEP MAGEA10 IRS2 CTNND1 GSTA1 LAMC1 ANXA11 PEG10 PAFAH1B1 PKM FILIP1L HIPK3 PRR16 MANSC1 FGA P2RY13 GATM E2F2 CSRP2 ALDOB CYP4F3 PLCB3 SEC16A
F5 TP53 RGS5 KCTD12 MSMB GOLM1 IFI27 ERBB4 ABL1 ADIPOR2 PTPRO DKK1 RBP4 SPARC RAMP1 MED24 LYZ ZNF580 CTSH FLRT3 ECM1 PDGFC DDAH1 MSRB1 FGB
C6 MGAM MRPS2 CYP3A5 CTSB MAOA CD164 TMEM176A CRISP3 ACO1 CRP LDLR SEMA3C MAGED1 DPYS UBE2M SUCLG2 ASL NACC2 IFI16 FASN ACVR1B PPP2R3C CD14 PLK2
HOXB6 POSTN VCAN CYB561 LGALS8 GATA6 TNFSF10 MSLN RERE STXBP2 KCNN2 DCXR TSPAN8 TRIM22 GC BAZ2B SERPINA1 IFITM3 S100A11 TRIM28 ESR1 RHOBTB1 CA12 PRKCA

Down-regulated or lower (243):
ABCA5, ACKR3, ADGRG2, ADM, ANXA6, AREG, ARHGEF4, ARMCX2, ATF3, ATF4, ATG3, ATP1B3, ATP8B1, BANP, BHLHE41, BIRC3, BMP6, BTG1, BTG3, BTN3A2, CALCOCO2, CARMIL1, CASP7, CBFB, CCDC86,
CCL4, CCN5, CCNA1, CD38, CD52, CD59, CD69, CDC42SE1, CDH1, CHI3L2, CHRDL1, CLCA1, CLCA4, CNMD, COMP, CRABP1, CRELD2, CREM, CRIP2, CRK, CRTAC1, CST6, CTR9, CTSW, CUTA,
CXADR, CXCL13, DBI, DCT, DERL2, DHRS7, DIRAS3, DLK1, DNAJB9, DNAJC12, DNMT3B, DUSP2, DUSP5, DYRK3, EAF2, EGR3, ELF5, EMP2, EPN2, FABP4, FABP7, FAIM, FBXW12, FERMT1, FKBP11,
FOSB, FOXF2, FRZB, FTH1, G0S2, GADD45B, GCH1, GLT8D2, GOLGA8A, GPM6B, GREM1, GTPBP8, GUCY1A1, HAT1, HAUS2, HEY1, HIGD1A, HLA-C, HLA-F, HOPX, HTATIP2, IDO1, IER5, IFI6, IFT25,
IRF4, ISG20, ITIH5, ITM2A, ITPR3, JCHAIN, JMJD6, JOSD1, JUN, KCNK3, KIF5C, KLHL21, KLK6, KRCC1, KRT17, KRT23, L1TD1, LAMB3, LEFTY1, LONP2, LPCAT1, LRP4, LXN, MAP7, MB,
MCOLN1, MEAK7, MFGE8, MMP10, MMP3, MMP7, MN1, MT1M, MTERF3, MXRA7, MYH10, NAV2, NDN, NKX2-2, NPTX2, NPTXR, NR4A2, NRN1, NTRK2, OLFM1, PACSIN2, PCK2, PCSK1, PDE4B, PDGFRL,
PEG3, PGBD5, PIP, PIP4K2A, PKP2, PLAAT4, PLSCR3, POU2AF1, PRKCB, PROM1, PROS1, PRR5L, PTCH1, PTDSS1, PTGS2, RAB38, RARRES1, RBM15, RBM34, RBP1, RCN1, RFC5, RFX5, RIPK2, RNF167,
RPL26L1, RPP40, RUNX3, S100A9, SCG5, SCGB2A1, SDF2L1, SERPINB1, SERPINB5, SERPINB9, SERPINE2, SIK1, SIM2, SLC26A2, SLC26A3, SLC27A6, SLC30A1, SLC35F2, SLC38A1, SLC7A5, SORBS2, SOX10, SPHK1, SPINK2, SPRR1A,
SPRR1B, SPRR3, SRD5A1, SRSF6, SSPN, ST3GAL5, STEAP1, STK10, TAF1D, TAP1, TCF7, TENT5C, TESK2, TFAP2C, THAP11, THNSL2, TIGAR, TLE2, TMEM50B, TNFAIP3, TNFAIP6, TPBG, TPD52, TRAF5, TRIM29,
TSC22D3, TSPAN13, TSPYL5, TTC19, TUBB2A, TXNDC9, TYRP1, UCHL3, UROD, USP6NL, VAMP1, VPS35, VRK2, WFDC1, ZDHHC6, ZNF160, ZNF331, ZNF721

Set: Levomepromazine
